Organism: Homo sapiens
Source: Enrichr library Sciplex Drug Perturbation Signatures 2025
Set type: genes differentially expressed after treatment with a drug or compound
Resource: https://jaspar.elixir.no/

Up-regulated or higher (498):
AVL9 PICALM SPAG9 CDK6 ADCY8 WDR13 RAB40C KRTAP11-1 DCAF16 STARD9 PTBP3 GATA2 PTH2R ANAPC1 PTP4A2 PRAME ENPP3 CLCN3 CCDC138 CHD9 PITPNB RPS10 ACYP2 ZNF611 RPL15
ARID3A RAB1A RPS4X PTPN12 SEC61A1 HMMR WDFY1 GPCPD1 RNF149 RPL32 SLC38A9 NFIA PHF21A VPS13D RPS13 ARL15 UQCRH BABAM2 GAN RPS5 METTL2B RPS18 NUCKS1 LYPLAL1 MBOAT2
HACD3 POU2F1 SIRT2 CDH12 CLYBL HMGCS1 TCF20 COG5 LRIG2 MAP3K7 PHACTR2 ASAP1 CAMTA2 KHSRP TTL REEP5 ESYT2 TMEM120B AFG2A GPBP1L1 LIMA1 DAD1 AGPAT1 ASH1L GCN1
CCSER2 NIPSNAP2 DENR NUP98 TMEM245 PRKCB TAX1BP1 FBXL20 TRMT61B LDLR CTIF XKR3 KLHDC10 BRIP1 SUSD6 WAPL MDN1 ARMC8 SCFD2 SEC22A AOPEP LEMD2 EFCAB10 P2RX1 SDCCAG8
CSNK1A1 CUL5 CCNT2 GOLGB1 MAPKAP1 TFR2 GLG1 VPS13B PLEKHA2 PRKCQ DHRS3 DNAJC3 PRKCSH VWA8 HSPB1 EIF3M SLC45A4 FNDC3B RMND1 EXOC4 TFPI RPRD1B H2AC6 WNT5B RBBP6
TTF1 NAP1L4 TRIP11 COX4I1 ESCO1 KCTD13 GABRG3 RPLP1 CHCHD2 BCL7C ELOVL6 GTF3C5 PTPRB AFF4 TOMM6 PHF12 TM9SF3 CREBBP HUWE1 SMG1 RNF19A SNX29 ETFA PRKCA SLC25A37
EEF2K LYRM7 GNPTAB CCDC32 ARHGAP24 CCDC142 CLIC1 CYRIB TBCK ASCC3 GBE1 SMG7 SUMF1 SPRED2 GSPT1 SQSTM1 ADPGK RABL6 ZMYND8 HNRNPR BCL6 LIN54 AK3 PCGF3 XYLB
NEB MACO1 JARID2 TGFBR3 METAP1D ERBIN ARID4B ERC1 LDLRAD3 RBM33 POU6F2 EFTUD2 TNFAIP8 FAM178B RSL1D1 GRB10 KRT8 NRDC KDM4B TNFRSF10B CSTF3 ARID1A CSNK2A2 CLEC16A FARS2
CARM1 CDC42BPA PSMD2 SCD GALNT5 CDKAL1 NBAS ZNF248 TNIK RPL4 HECTD4 TBCA GMPR RAB10 GPAT3 CWC25 OGA NSRP1 KIF2A FTO FAM13A SPG11 COMMD1 POLR2B GABBR1
AFF1 ELP4 RBM14-RBM4 DOCK2 SERP1 UBE2V2 CPED1 APTX MAX TATDN3 MICU1 SLC6A8 BUB1 SFTPA2 SCAMP2 NPM1 TMEM248 RPAP2 NDUFS6 PIGL ZNF281 MYBL2 ABHD2 KMT2D ADGRL1
TRIM33 TANGO6 ERV3-1 STXBP5 NDUFB2 STRN3 KDM4C BRWD3 NCOA4 MAVS MYO1F DNM1 CDC37 ELL2 NFATC2IP YARS1 RLF RAP1A PLCL1 TUBGCP4 TFB2M SLC7A5 ODR4 ESYT1 SPTBN2
LRP12 CSMD1 FBXL13 PTK2B SACS UQCC1 ACACA LMNA SERBP1 HSPG2 CEP170 AZIN2 HLA-E ATXN2L STK40 COA1 MACROD1 CLASP2 PPP1R12B ZKSCAN1 EPAS1 FBXL17 LIMK2 STAT3 TENM1
PPP2R5C RPS6KA3 ADGRV1 GMCL1 CTSB DAPK1 BIRC6 PHACTR4 MTHFR MMAB EIF4G3 TET1 MTCL2 WDR70 EP400 UBXN4 RBL2 WDR59 RICTOR RERE SEC24A WSB1 NSMCE2 DNAJC16 TRAFD1
ATP6V0A1 PELP1 DDX56 TNRC18 IPO11 SSBP1 CCDC91 TAF2 MARK3 RIOK3 PARN CMC4 ALDH1A1 RNF111 CBFA2T3 MAP4K3 B4GALT5 VPS35 MBNL1 SPATS2 DSG2 GDNF NAA11 RBM41 ATXN7L1
ACTR3C STIM1 SH3BP5 GSE1 RSRP1 YME1L1 LPAR5 USP34 HMBOX1 TPI1 CELF1 EZR PRKAG1 COG7 KTN1 CPQ SAP18 ATP1A4 TUT4 PLEC PLA2G12A ZBTB11 VIRMA ZNF398 CUX1
ANGPT1 NPLOC4 RAI14 HIP1 AKAP8L RPTOR FAU ANKRD28 RDX SMU1 TMEM41A IDH2 SCAMP3 XPO1 LAPTM4B MLXIP UFL1 RANBP2 SETD5 PRRC2B TASOR2 FUBP3 CASS4 MYO9A RPAP3
PDLIM5 ATP6V1A ANKRD17 RAB5A FTL GTF2F2 ZRANB2 GABPB2 RPL31 EIF3E ANKRD23 RPS3 YIF1B CNTNAP2 ZMYM4 MYCBP2 FBXL4 IGSF1 MYO9B TMED5 TNRC6A REXO1 EPB41 TIMM50 ATP11B
MCM8 UTP4 ZC3HAV1 POLK MTMR2 NOCT UBE2D2 ARHGAP11B SNX8 PSMA1 DNAJB14 FAF1 RPS9 FRRS1 FOXP1 NCOR2 PARPBP HS2ST1 SYNE2 ICE2 SRP54 HERC4 TBC1D22B CDC42 GRAMD1A
PHIP VPS41 BCAP29 RPL6 CTDSPL IMMP2L RPL28 MAP4 COPZ1 ERCC6L2 NCAPG IBTK PIK3C2A N4BP2 HSPA4 PIEZO1 TBC1D23 FLNA PITPNC1 GALK2 PITPNM2 SKIC3 DDIT3 LDHA ARHGAP18
CSNK1G1 TRIM28 ZFYVE28 CAMKMT WWP2 RPL13A MSH3 EHMT2 HECTD1 KAT6B BLTP2 BNIP2 ALDH1A2 RHOBTB3 CAPZA1 LRPPRC DHCR7 SETD2 ARID1B PDE7A RACK1 TULP4 STK24

Down-regulated or lower (499):
PTEN THOC2 HLCS GLMN HPCAL1 EHMT1 BDP1 NECTIN2 GRIPAP1 CD59 QRSL1 LUC7L PDS5A ZCCHC7 ARL5A PAFAH1B2 EZH1 RPLP0 CRK RFX7 RAB28 LTN1 SRRM2 BZW2 SERGEF
HSP90B1 UHMK1 PRDM10 CSE1L GATAD2B LRRC8B CCND3 SEH1L SLC25A12 MED12 EIF5B SREK1 TNRC6B MTF2 GPC5 S100PBP SPTBN1 SHPRH CTBP2 PLEKHA4 MRPL13 STRBP CBFB LONP1 PLEKHM2
SUPT3H SQLE RNF169 RPL35 RNMT RBBP4 PHF20 TANC2 ACTR3 RO60 UBE3D ETV6 FANCC PDE4DIP CHD1 PDSS2 POLE2 UBR1 ZFAND3 PDE3B MTX2 AGAP1 CEP85 HADHA CDIN1
ENO1 CCNY CLOCK LRRFIP1 KLHL20 GATAD1 SMYD3 FASTKD1 NUP42 SMAD2 PDE8A PPARD KIF18B MAN1A1 TBC1D22A TMEM135 HBG1 SS18L1 ARFGEF1 H4C8 CBX5 SNTA1 PBRM1 XPC NPR2
SMARCA4 TPM4 PLAA PI4KA SLC33A1 TTC28 ELOF1 CCDC88A AIG1 MECP2 FAM135A PITRM1 SEC24B STAMBP ATF7IP2 MINDY2 RFC2 FYRD1 CNOT10 NUFIP2 R3HDM2 MEIS2 BTBD1 SLC2A3 CORO1B
CDK12 RPS2 CCAR1 PNPT1 PTK2 PLS1 CLTC CHD4 PIGU TERF2 SAMD4A DOCK9 ZFPM2 PTBP1 UBE2E1 ASH2L SOS2 SMARCA2 PPP1R8 ZNF280B PRDX1 SHLD2 APOOL SNRPB KRT18
NUP155 SDHA HELZ RBMX PPM1G SSBP3 VWDE CRLF3 KDM2A ATP13A2 MAGT1 RB1CC1 SAFB TRAPPC9 WDR44 UNC13D RB1 PLIN4 IGF2R TRAPPC10 STAG2 ADAM10 XRCC5 USP24 SEPTIN7
ENOSF1 KIDINS220 RRAS2 XIAP VIM STON2 SCLT1 ZNF800 FANCI IQGAP2 MND1 LARP4B FANCD2 ZZZ3 MCM6 ZGRF1 RRP15 GANAB CD2AP RABGAP1 FDPS SEMA3A ANKRD13C ZNF804A ACTN4
UPF3B AAK1 KMT5B ADAMTS3 TBC1D5 RHOT1 NCKAP1 PPP4R1 AGPAT3 RPL30 BMPR1A CD81 BCAT1 SOCS2 VPS13C BSG ABL1 NALF1 CCDC57 PRDX5 SNX25 BRD3 RAB3GAP2 LRIF1 HSPA5
DCTN4 COPA SMC1A DYRK1A USP25 IP6K1 VKORC1L1 KNL1 PPIA CALN1 RAI1 GINM1 ATP2A2 RPL39 PDE4A FOXJ3 PCNT KIF2C GALNT1 ATM TBL1XR1 GLUL PHKB TRIM38 NDUFS1
CYTH3 SOS1 PTCD3 CALR UBE2L3 NUP107 TUBD1 AGPAT5 PPIG RBM15 SLTM RNF10 THRAP3 EDARADD RCC1 ASPH DENND4A IARS1 HP1BP3 DDX50 MIER1 CDC25C UBE2K KMT2A PIBF1
TRPM7 ATP2C1 ECPAS LSG1 VCPIP1 GAPDH ZFC3H1 ADGRB3 UBA6 ACTN1 ABCC4 PUM2 RBL1 PRKDC RPL3 INVS RANBP9 BRAF NAA35 MUSK CAPZB SCN9A HNRNPC GRID1 DNMT1
SLC25A42 RIPOR3 ST3GAL3 PTPRA SRFBP1 EPC2 ATRN HBE1 RANBP1 DDX46 COMT DLG1 FAM168A GART ANK3 IPO7 CLNS1A TMC6 SLC35D4 ATG10 USP6NL IMMP1L POLR1A GIT2 JMJD1C
TMEM161A GFPT1 YTHDF2 TUBB RNF138 ANKS1A MAPKAPK2 NACC1 UCK2 LIMS1 NSD2 RANBP3 KLHL36 TPGS2 CBX1 FPGS GATA1 MYO3B MSH2 VPS72 EXO1 ZNF124 POM121C NUP210 RPS6KA5
KIF14 ABL2 BMP2K PTGES3 DPY19L1 ANAPC5 CRPPA GCLM LRP8 SLC35E3 CLIP1 TPM3 MIB1 IKZF1 EEIG2 PPIL2 BAZ1B ATG7 ABCB8 WASL DMXL2 TJP1 TTC17 STK38 GAB2
FBXO28 TMEM209 EZH2 HNRNPU MYB PRRC2C NUSAP1 ITFG1 PLCB1 DIAPH3 SUGCT MFSD11 GOLPH3L CIP2A KIF13A CR1L CCT6A PPP1R12A MACF1 SUCO ZZEF1 KDELR1 CTNNA1 RPS8 SCAF4
PPP6R2 ATP2B1 RALY IQGAP1 RPL27A DHX30 DENND1A BCOR RTN4 ITGB1BP1 UBE2R2 GTF2E2 MAP7 TNPO1 MARCHF3 PLEKHA5 NFATC2 NDC80 LRBA ACSL4 NUP54 TGFBR1 WNK1 SMAGP ACAP2
RPL37A PRPF38B GNAQ PIK3CB RMND5B SPTLC2 AK1 TIMP1 SLC39A11 HSP90AA1 WDR20 CDK13 SRRM1 TTC7B ANK1 ATG5 ARHGAP35 CCT3 ACSL3 CANX COLGALT2 ECE1 SPTA1 FAM222B G3BP2
ASPM MIA3 SLC9A1 SESN1 SYNCRIP VPS13A BCR ZNF83 TMEM131 RCOR1 LIN28B STIL CMC2 REV3L PIAS1 NMU FBXW7 USP47 FAM117B TYK2 IPO9 SLC22A23 ATAD2B SUGP2 ROCK1
DHX29 RHOH MCPH1 SSH1 ZNF346 ERP44 MARCHF6 PPP1R9B PCDH9 PALS1 PIP4K2A HBG2 PHC3 CLINT1 PKP4 ORC5 RSF1 ASF1B EPM2AIP1 NIBAN1 CA8 BAZ2B UBL4A OLA1

Set: K562 RG108 1ΜM 24H
